Organism: Mus musculus
Source: Enrichr library HDSigDB Mouse 2021
Set type: gene signatures collected for Huntington's disease research
Resource: https://www.hdinhd.org/

Genes (402):
Abcb7 Abl2 Abracl Acadm Acta2 Actn1 Actr10 Actr2 Actr3 Actr3b Actr6 Acvr1c Adam9 Adgrl4 Aebp2 Ahnak Aimp1 Akap9 Ankmy2 Ankrd37 Ankrd49 Ankrd61 Anks1b Ano3 Ap3b1
Arel1 Arf1 Arf4 Arhgef15 Arl14ep Arl15 Armc1 Atf6 Atg12 Atl1 Atl2 Atp2b1 Atp6v0c Atp6v1c1 Atp6v1h Atxn1 Baiap2 Bcl11b Bcl2 C1galt1c1 Cab39 Cacna2d3 Cacnb4 Cacybp Calhm5
Calm2 Camk2n1 Capzb Casq2 Cavin1 Cbr3 Cbx2 Ccdc149 Ccdc91 Ccm2 Ccnh Ccnq Cct6a Cd302 Cd93 Cdc5lrt1 Cdk17 Cdpf1 Cdyl2 Celf1 Cep126 Cfap20 Cgnl1 Chmp5 Chn1
Chtop Ciao1 Clmp Clspn Cnbp Cnih4 Cnot7 Cnot8 Cnst Cntnap3 Coa6 Coch Copb1 Cp Crocc Crybg3 Cstf2t Cttn Cyld Cyp2s1 Cyria Cyrib Dab1 Dach1 Dapk1
Ddr2 Dennd11 Dgat2 Dgkh Dgki Dhx15 Dnaja2 Dnajb11 Dnajb3 Drd1 Dtd1 Dynlt3 Ebf1 Edn3 Efcab10 Egr3 Eif2s1 Elmo1 Elmod1 Emc4 Emc7 Etf1 Etnk1 Etv3 Exoc3
Extl2 Fam135b Fancb Fbxo3 Fgf20 Fgf3 Fndc3b Fra10ac1 Fstl5 G3bp2 Gabra4 Gad2 Galnt15 Gclc Gcnt2 Gdi2 Ghitm Gpbp1 Gpd1 Gpm6b Gpr158 Gpr17 Gpr88 Gpx1 Gpx6
Gria2 Grid1 Grin2b Grm1 Gskip Gsn Gstp1 Gucy1b1 H2az1 Hat1 Hmgn2 Hnrnpab Homer1 Hpca Hspa4 Hspa5 Hspe1-rs1 Ide Idh3b Ier3ip1 Ift57 Ik Immt Insig2 Ipo11
Iqgap2 Itm2a Itpka Itpr1 Jcad Josd1 Kbtbd7 Kcna3 Kcnab1 Kcnf1 Kcnk2 Kcns2 Khdrbs1 Kif27 Klhl1 Klhl13 Klhl2 Klhl42 Krt9 Lancl1 Lancl3 Lmo3 Lratd1 Lratd2 Lrrc10b
Lrrc4c Lrrk2 Lsm1 Lyrm4 Lzts1 Macrod2 Magohb Mapk1 Mbnl2 Mcfd2 Med4 Meis2 Mettl3 Mettl4 Mettl9 Mfap3 Mff Mfsd1 Mgp Mmadhc Morf4l2 Mrpl16 Mrps2 Mrps31 Mtln
Mtmr7 Mtmr9 Mtpn Myl12b Myl9 Myt1l Nampt Nap1l1 Nap1l2 Nap1l3 Nckap1 Ndfip2 Ndrg4 Ndufa12 Ndufa9 Ndufaf1 Ndufaf2 Ndufaf4 Ndufs8 Nedd4l Nemf Nfyb Noct Nol8 Nop10
Nsg2 Nup88 Ola1 Opa1 Osbpl8 Ostc P4hb Pcmtd1 Pde10a Pde4dip Pde7b Pdia3 Pdp1 Pdpk1 Pdzd2 Pfkfb3 Pik3c3 Pik3r4 Pja2 Plaat1 Pld5 Plppr4 Plrg1 Pml Pnma2
Pnrc1 Pomp Ppp1cb Ppp2ca Ppp2r2a Ppp3ca Ppp3cb Ppp3r1 Ppp4r4 Pptc7 Prkacb Prkcb Prkch Psma6 Psmd10 Ptchd1 Ptchd4 Ptdss1 Ptpn5 Ptprb Qpct Rab3c Rab40b Rad23b Ramacl
Ranbp2 Rbbp7 Rbms3 Rbp1 Rcn3 Reln Rgs4 Rgs8 Rlim Rmnd5a Rnf14 Rnf34 Ror1 Rpf2 Rpl3 Rps6ka5 Rragd Rsl1d1 Rtl8a Sacs Scn3a Scrn1 Sec14l1 Sec23a Sec23ip
Selenom Sema3a Sema3b Sfxn1 Sgk3 Sh2d5 Slc9a5 Slfn5 Slitrk4 Slmap Smarca1 Snrpd1 Spcs3 Spin1 Spock3 Spred1 Srgn Srsf3 St6galnac5 Stk26 Stk32a Strn Sub1 Syne1 Synpr
Syt9 Taf9b Tcaf1 Tceal3 Tceal7 Tdrp Tek Them4 Thsd7b Tiam2 Tinagl1 Tmem123 Tmem200b Tmem68 Tmx3 Tomm22 Tpd52l1 Tpm1 Tram1l1 Trappc13 Trim23 Trim35 Trim75 Ttc27 Ttc9
Tusc3 Txnrd1 Uaca Ubb Ubl3 Ubtf Ubxn2b Umps Unc13c Usp29 Ust Vapa Vat1l Wasl Wdr24 Wdr77 Xxylt1 Ybx1 Yipf5 Ypel5 Zbtb11 Zc2hc1a Zc3h15 Zfand6 Zhx1
Zik1 Zranb3

Set: Mouse Direct Pathway Spiny Projection Neuron Markers PMID30811995
Study: PMID:30811995
